Organism: Homo sapiens
Source: Enrichr library LINCS L1000 Chem Pert
Set type: genes differentially expressed after treatment with a drug or compound
Resource: https://clue.io/

Up-regulated or higher (92):
EPS8L2, TBC1D1, CDK10, PRPF18, DICER1, DYNC1LI2, UTP14A, NCAM1, HLA-DRA, CDKL3, DTNA, SHTN1, AAK1, APMAP, CBLB, ZBTB24, ATP6V0A1, ZNF493, HUNK, PRKX, TGFBR2, NPAS1, TCP10L, COTL1, XK,
ETF1, ATP2A3, HHLA1, ATP1B1, TCF3, SEC63, OGT, HUS1, OLFML2B, IFNA10, HAVCR1, CDC14B, TGM2, TEX10, EHBP1, TNFRSF25, KAT8, APOOL, SNRPD3, IL22RA1, KLHL28, IGHM, MTCL1, IL27RA, ECEL1,
ANGPT2, CEND1, BCKDHB, TM4SF1, LAP3, KCND3, IL17RC, ACSF2, ITPK1, CCND2, MYCBP, CLOCK, CALHM2, DNTTIP2, IFI44L, AGER, NRIP3, KIF22, NR0B2, MSX1, TGFB2, EIF4B, CBLL1, ACVR1B, LAMC3,
CAPN9, RETSAT, ZNF10, P2RY2, GAPDH, DOCK9, WFDC8, PTMA, NPAS2, WWC2, SYNRG, RIPOR1, ITCH, C2CD2L, YRDC, NR3C2, RTN3

Down-regulated or lower (162):
ABCA1, ABCA5, ABCA6, ABCD2, ABCF1, ACAA1, ACAT1, AKT3, ALDOB, ALX3, AMACR, AMDHD2, ANGPTL2, ANKRD36BP2, ANO2, ANXA5, AOC4P, APEH, APOM, AQP1, ARHGAP25, ARL4D, ARPC2, ARRB2, ARSL,
ASIC2, ASMT, ASMTL-AS1, ATG9A, ATP2B4, ATP6V1C1, ATP8B4, ATRN, ATXN7L1, AUH, AUP1, AURKA, BCAS1, BCR, BHLHE40, BHLHE41, BHMT, BNIP3L, BSPRY, BTG3, CA12, CALM1, CASP3, CASP6, CCHCR1,
CCN2, CCND3, CCNL1, CCNT2, CCT8, CD6, CD63, CD84, CENPC, CENPM, CHI3L1, CIB2, COL8A1, COPS7A, CPM, CREB3L1, CREBBP, CREBZF, CTRL, CTSD, CYLD, CYP27B1, CYP2A7, DAP, DAXX,
DCAF8, DDX19A, DEPDC5, DERA, DHRS2, DMAC2L, DMP1, DNAJA3, DNAJC4, DNAL4, DOC2B, DOK5, DSCR4, DSG2, EDNRB, EED, EGFR, ELAC1, EML3, ESPL1, FAM149A, FAM149B1, FAM162A, FBXO38, FDFT1,
FKBP4, FLOT1, FOXG1, FPR3, FTCD, GJB1, GNA12, GNAS, GOSR1, GOSR2, GRB10, GYPA, HCG4, HCG4B, HDAC6, HDGFL3, HEG1, HEMK1, HFE, HIKESHI, HLA-C, HLA-E, HROB, HSPH1, ICAM1,
IGHM, IGL, IKBKE, JADE2, JMJD6, KHDC4, KIF14, KLHL21, LIPA, LRRC15, LSM14A, MELK, METRN, MTERF3, NNT, NOSIP, NREP, PAXBP1, PHGDH, POP4, PPAT, PRB1, PSMD2, PUM2, PVRIG,
RAB3GAP1, RHOV, RPN1, SCP2, SESN1, SGCB, SH3BP5, STAT3, TOMM70, TP53BP1, XPO7, ZNF586

Gene list: CPC013 A375 6H-hy-11009-10.0
